Organism: Homo sapiens
Source: Harmonizome dataset CMAP Signatures of Differentially Expressed Genes for Small Molecules
Set type: small molecule perturbation
Association: gene-small molecule associations by differential expression of gene following small molecule perturbation
Measurement: gene expression by microarray

Increased expression (98):
ABCB9, ACAN, ADAMTS13, ALKBH4, ANAPC2, APOM, ARFRP1, ARVCF, ATP6V0A1, BGLAP, BSCL2, CAPN5, CATSPERZ, CCDC85B, CCZ1, CD47, CDK5RAP2, CHRNA2, CLDN15, CLUHP3, CNPY3, COASY, COL4A1, COL6A1, COPE,
CYFIP2, DIO2, DNASE2, FASTK, FLCN, FOSL2, GNL3L, GPR3, GRK6, HIVEP3, IL11, IL13RA1, KPTN, KRI1, LIMK2, LLGL1, LMF2, MAGOHB, MCOLN1, MED25, MFSD11, MINDY3, MXD4, MYO9A, MYT1,
NAAA, NAB2, NDST1, NFKBIL1, NOTCH2, NPAT, NSUN5P1, OR2S2, PAIP2B, PCSK7, PGCKA1, PHEX, PIEZO1, PLXNB2, PMAIP1, PPDPF, PPP5C, PRRC2B, PSD3, PSME4, QTRT1, RAB3IL1, RARG, RECQL5, RGS10,
RHOBTB3, SAMHD1, SEC23A, SERPIND1, SLC22A14, SLC35D2, SLK, SNX2, SRC, TAF4B, TCF4, TCP11L1, TK2, TLN2, TMT1A, TRD, TTC38, UBE2O, UBTF, USF2, WIZ, ZMAT5, ZNF124

Decreased expression (96):
- ABCD3 (ATP binding cassette subfamily D member 3)
- AP1B1 (adaptor related protein complex 1 subunit beta 1)
- AP1G2 (adaptor related protein complex 1 subunit gamma 2)
- APEX2 (apurinic/apyrimidinic endodeoxyribonuclease 2)
- ARB2A (ARB2 cotranscriptional regulator A)
- ATXN2 (ataxin 2)
- AUH (AU RNA binding methylglutaconyl-CoA hydratase)
- BHLHE41 (basic helix-loop-helix family member e41)
- C21orf91 (chromosome 21 open reading frame 91)
- CBR4 (carbonyl reductase 4)
- CCNA1 (cyclin A1)
- CCNP (cyclin P)
- CD302 (CD302 molecule)
- CLK2 (CDC like kinase 2)
- CPOX (coproporphyrinogen oxidase)
- CRYBG1 (crystallin beta-gamma domain containing 1)
- CSGALNACT2 (chondroitin sulfate N-acetylgalactosaminyltransferase 2)
- CTNNAL1 (catenin alpha like 1)
- DMXL1 (Dmx like 1)
- DNAJB14 (DnaJ heat shock protein family (Hsp40) member B14)
- DNAJC12 (DnaJ heat shock protein family (Hsp40) member C12)
- DNAJC7 (DnaJ heat shock protein family (Hsp40) member C7)
- DNMT3B (DNA methyltransferase 3 beta)
- EEIG1 (estrogen-induced osteoclastogenesis regulator 1)
- ELAVL2 (ELAV like RNA binding protein 2)
- ERCC5 (ERCC excision repair 5, endonuclease)
- FDXR (ferredoxin reductase)
- FMO4 (flavin containing dimethylaniline monoxygenase 4)
- GDI1 (GDP dissociation inhibitor 1)
- GOLGA8B (golgin A8 family member B)
- GPATCH3 (G-patch domain containing 3)
- GTPBP8 (GTP binding protein 8)
- HACD2 (3-hydroxyacyl-CoA dehydratase 2)
- HINFP (histone H4 transcription factor)
- HSD17B4 (hydroxysteroid 17-beta dehydrogenase 4)
- IFT56 (intraflagellar transport 56)
- KCTD9 (potassium channel tetramerization domain containing 9)
- KLHL2 (kelch like family member 2)
- KRT75 (keratin 75)
- KRT86 (keratin 86)
- MACROH2A2 (macroH2A.2 histone)
- MAD2L1BP (MAD2L1 binding protein)
- MAVS (mitochondrial antiviral signaling protein)
- MED23 (mediator complex subunit 23)
- MFSD12 (major facilitator superfamily domain containing 12)
- MT1HL1 (metallothionein 1H like 1)
- MXRA7 (matrix remodeling associated 7)
- MYNN (myoneurin)
- NMD3 (NMD3 ribosome export adaptor)
- NR1H2 (nuclear receptor subfamily 1 group H member 2)
- OARD1 (O-acyl-ADP-ribose deacylase 1)
- OXR1 (oxidation resistance 1)
- PDCD10 (programmed cell death 10)
- PEX13 (peroxisomal biogenesis factor 13)
- PIGK (phosphatidylinositol glycan anchor biosynthesis class K)
- PIK3C2B (phosphatidylinositol-4-phosphate 3-kinase catalytic subunit type 2 beta)
- POU2F1 (POU class 2 homeobox 1)
- PPP1R13L (protein phosphatase 1 regulatory subunit 13 like)
- PPT1 (palmitoyl-protein thioesterase 1)
- PRSS23 (serine protease 23)
- PSAT1 (phosphoserine aminotransferase 1)
- PUS7L (pseudouridine synthase 7 like)
- RAB20 (RAB20, member RAS oncogene family)
- RAD54L (RAD54 like)
- RCOR3 (REST corepressor 3)
- RESF1 (retroelement silencing factor 1)
- REV3L (REV3 like, DNA directed polymerase zeta catalytic subunit)
- RLIG1 (RNA 5'-phosphate and 3'-OH ligase 1)
- RNF122 (ring finger protein 122)
- RNF220 (ring finger protein 220)
- RPL23AP32 (ribosomal protein L23a pseudogene 32)
- SALL2 (spalt like transcription factor 2)
- SERPINB2 (serpin family B member 2)
- SH2B3 (SH2B adaptor protein 3)
- SIPA1 (signal-induced proliferation-associated 1)
- SLC29A3 (solute carrier family 29 member 3)
- SLC50A1 (solute carrier family 50 member 1)
- SOAT1 (sterol O-acyltransferase 1)
- TBC1D12 (TBC1 domain family member 12)
- TBX3 (T-box transcription factor 3)
- TEAD1 (TEA domain transcription factor 1)
- TK1 (thymidine kinase 1)
- TMEM183A (transmembrane protein 183A)
- TOMM22 (translocase of outer mitochondrial membrane 22)
- TPST2 (tyrosylprotein sulfotransferase 2)
- TRAPPC12 (trafficking protein particle complex subunit 12)
- TSLIG2 (tRNA splicing ligase complex subunit 2)
- TSSC4 (tumor suppressing subtransferable candidate 4)
- TULP4 (TUB like protein 4)
- TYW2 (tRNA wybutosine-synthesizing protein 2)
- UBE2NL (ubiquitin conjugating enzyme E2 N like (gene/pseudogene))
- VPS39 (VPS39 subunit of HOPS complex)
- WASF3 (WASP family member 3)
- WDR13 (WD repeat domain 13)
- ZNF562 (zinc finger protein 562)
- ZSCAN5A (zinc finger and SCAN domain containing 5A)

Gene set: acebutolol-1911
